CRCGN012_HEPG2_24H:A11
Homo sapiens, Harmonizome dataset Carcinogenome Chemical Perturbation Carcinogenicity Signatures

dl-menthol 2.56 um perturbation at 24 h in HEPG2 (Carcinogenome)

Set type: small molecule perturbation
Association: gene-small molecule perturbation associations by differential expression of gene following small molecule perturbation
Measurement: gene expression by L1000 assay

Increased expression (31):
- MYLK (myosin light chain kinase)
- INPP4B (inositol polyphosphate-4-phosphatase type II B)
- DYNLT3 (dynein light chain Tctex-type 3)
- LCN2 (lipocalin 2)
- EVL (Enah/Vasp-like)
- CHMP6 (charged multivesicular body protein 6)
- CSK (C-terminal Src kinase)
- KLHL21 (kelch like family member 21)
- EPHB2 (EPH receptor B2)
- ABCC5 (ATP binding cassette subfamily C member 5)
- ADRB2 (adrenoceptor beta 2)
- E2F2 (E2F transcription factor 2)
- MNAT1 (MNAT1 component of CDK activating kinase)
- TATDN2 (TatD DNase domain containing 2)
- EPHA3 (EPH receptor A3)
- PPARG (peroxisome proliferator activated receptor gamma)
- LYN (LYN proto-oncogene, Src family tyrosine kinase)
- ANO1 (anoctamin 1)
- GPER1 (G protein-coupled estrogen receptor 1)
- NOSIP (nitric oxide synthase interacting protein)
- ABHD6 (abhydrolase domain containing 6, acylglycerol lipase)
- CCL2 (C-C motif chemokine ligand 2)
- LPAR2 (lysophosphatidic acid receptor 2)
- PIPOX (pipecolic acid and sarcosine oxidase)
- TIAM1 (TIAM Rac1 associated GEF 1)
- MEF2C (myocyte enhancer factor 2C)
- KIF20A (kinesin family member 20A)
- CYB561 (cytochrome b561)
- BACE2 (beta-secretase 2)
- ACTC1 (actin alpha cardiac muscle 1)
- ACTG2 (actin gamma 2, smooth muscle)

Decreased expression (19):
- TUBB6 (tubulin beta 6 class V)
- HERPUD1 (homocysteine inducible ER protein with ubiquitin like domain 1)
- CCNB2 (cyclin B2)
- MAP7 (microtubule associated protein 7)
- GOLT1B (golgi transport 1B)
- FASTKD5 (FASTK mitochondrial RNA regulator 5)
- LOC124907782 (dual specificity protein phosphatase 22)
- DNM1L (dynamin 1L)
- TRIB3 (tribbles pseudokinase 3)
- ADI1 (acireductone dioxygenase 1)
- C2CD5 (C2 calcium dependent domain containing 5)
- CCDC86 (coiled-coil domain containing 86)
- CDC20 (cell division cycle 20)
- LDHD (lactate dehydrogenase D)
- CD58 (CD58 molecule)
- IARS2 (isoleucyl-tRNA synthetase 2, mitochondrial)
- CMAS (cytidine monophosphate N-acetylneuraminic acid synthetase)
- CTNND1 (catenin delta 1)
- RAI14 (retinoic acid induced 14)
